Gene list: LJP009 HT29 24H-dasatinib-0.12
Species: Homo sapiens
Database: Enrichr library LINCS L1000 Chem Pert
Set type: genes differentially expressed after treatment with a drug or compound
Resource: https://clue.io/

Up-regulated or higher (60):
ADGRA3, ATP2B4, ATP9A, BCL6, BEX1, CAPG, CD74, CDH1, CELF2, CPS1, CTSB, DUSP1, EFR3A, ERBB2, ERBB3, FBXO34, FOXO4, GDPD5, H1-0, HLA-DQA1, HSPB8, IDS, ITFG1, JUND, KAZN,
LDOC1, LGMN, LYZ, MAOB, MARCHF6, MME, MVP, NAV2, NCAM1, NR3C1, NUPR1, OAS1, PCLAF, PCP4, PHYH, PNRC1, PROM1, PRUNE2, PSMB8, QPCT, RCN1, RGS1, RPL31, SELENBP1, SH3BGRL,
SLC25A14, SLC4A4, SOX4, SPINK2, SYNE2, TBL1X, TCEAL4, TLE4, VGLL4, WDTC1

Down-regulated or lower (64):
ACD, ADH1B, AKR1C1, AKR1C2, ALDH1A3, APOD, AQP3, ASPN, CAPN2, CAV1, CAVIN1, CCL18, CCL20, CCNA2, CDC6, CLC, CLDND1, COL5A2, COMP, CSTA, CTNNAL1, CTSV, CXCL1, CXCL2, CXCL8,
CYP1B1, DONSON, EFEMP1, FABP1, FABP4, FRZB, GPR171, GPR87, GPRC5A, H1-2, HBB, HSPA8, ID1, IGHA1, KRT17, MAGEA3, MAGEA6, MAGEB2, MAL, MMP10, MNAT1, NPTX1, PGAM1, PLAU, POSTN,
RAD9A, RIOX2, RUNX3, S100A2, SCGB1D2, SCGB2A2, SERPINB5, SLC12A2, SMAD3, TFRC, THBS1, TIMP3, TJP2, TXN
